CPC019 A549 24H-BRD-K53610452-10.0
Homo sapiens, Enrichr library LINCS L1000 Chem Pert

Set type: genes differentially expressed after treatment with a drug or compound
Resource: https://clue.io/

Up-regulated or higher (80):
- AAGAB (alpha and gamma adaptin binding protein)
- ABCA6 (ATP binding cassette subfamily A member 6)
- ABCF2 (ATP binding cassette subfamily F member 2)
- ACAA2 (acetyl-CoA acyltransferase 2)
- AKAP13 (A-kinase anchoring protein 13)
- AKR1B1 (aldo-keto reductase family 1 member B)
- ALDH7A1 (aldehyde dehydrogenase 7 family member A1)
- ALOX5AP (arachidonate 5-lipoxygenase activating protein)
- AP1M2 (adaptor related protein complex 1 subunit mu 2)
- APBA1 (amyloid beta precursor protein binding family A member 1)
- APEH (acylaminoacyl-peptide hydrolase)
- APOE (apolipoprotein E)
- ARHGAP33 (Rho GTPase activating protein 33)
- ARHGAP35 (Rho GTPase activating protein 35)
- ARID4B (AT-rich interaction domain 4B)
- ASRGL1 (asparaginase and isoaspartyl peptidase 1)
- ATP1A1 (ATPase Na+/K+ transporting subunit alpha 1)
- ATP2B1 (ATPase plasma membrane Ca2+ transporting 1)
- ATXN10 (ataxin 10)
- BCR (BCR activator of RhoGEF and GTPase)
- BTF3P11 (basic transcription factor 3 pseudogene 11)
- CBLL1 (Cbl proto-oncogene like 1)
- CCDC30 (coiled-coil domain containing 30)
- CCHCR1 (coiled-coil alpha-helical rod protein 1)
- CCKAR (cholecystokinin A receptor)
- CCL18 (C-C motif chemokine ligand 18)
- CCND1 (cyclin D1)
- CCND2 (cyclin D2)
- CDC40 (cell division cycle 40)
- CDH3 (cadherin 3)
- CEP76 (centrosomal protein 76)
- CHD8 (chromodomain helicase DNA binding protein 8)
- CLCA2 (chloride channel accessory 2)
- COPS8 (COP9 signalosome subunit 8)
- CPD (carboxypeptidase D)
- CREB1 (cAMP responsive element binding protein 1)
- CRYGA (crystallin gamma A)
- CRYGB (crystallin gamma B)
- CRYGC (crystallin gamma C)
- DLEC1 (DLEC1 cilia and flagella associated protein)
- EI24 (EI24 autophagy associated transmembrane protein)
- EN1 (engrailed homeobox 1)
- ENDOU (endonuclease, poly(U) specific)
- ETF1 (eukaryotic translation termination factor 1)
- FBXL12 (F-box and leucine rich repeat protein 12)
- FOXC2 (forkhead box C2)
- H2BC8 (H2B clustered histone 8)
- HLTF (helicase like transcription factor)
- HNRNPAB (heterogeneous nuclear ribonucleoprotein A/B)
- HUS1 (HUS1 checkpoint clamp component)
- INF2 (inverted formin 2)
- ITGA2B (integrin subunit alpha 2b)
- MLEC (malectin)
- MTMR7 (myotubularin related protein 7)
- NPAS2 (neuronal PAS domain protein 2)
- NPC1 (NPC intracellular cholesterol transporter 1)
- NPR1 (natriuretic peptide receptor 1)
- PGRMC1 (progesterone receptor membrane component 1)
- PKLR (pyruvate kinase L/R)
- POLR1HASP (POLR1H antisense, pseudogene)
- PPCDC (phosphopantothenoylcysteine decarboxylase)
- PPP2R5D (protein phosphatase 2 regulatory subunit B'delta)
- PROM1 (prominin 1)
- RPL18 (ribosomal protein L18)
- RTN3 (reticulon 3)
- SH3BP5 (SH3 domain binding protein 5)
- TBC1D1 (TBC1 domain family member 1)
- THRA (thyroid hormone receptor alpha)
- UBQLN2 (ubiquilin 2)
- ZNF783 (zinc finger protein 783)
- ZNF839 (zinc finger protein 839)
- ZNF84 (zinc finger protein 84)
- ZNF93 (zinc finger protein 93)
- ZNHIT1 (zinc finger HIT-type containing 1)
- ZNRF4 (zinc and ring finger 4)
- ZP2 (zona pellucida glycoprotein 2)
- ZPBP (zona pellucida binding protein)
- ZRSR2 (zinc finger CCCH-type, RNA binding motif and serine/arginine rich 2)
- ZSCAN12 (zinc finger and SCAN domain containing 12)
- ZYX (zyxin)

Down-regulated or lower (46):
ACTB ACTN4 ADAM10 ADCY2 ALPL ANKHD1 ARL1 ATF4 ATP2A3 ATP6V1D ATRX BACH1 BHMT2 BLK CDC25B CES3 CIAO1 CLEC7A CNTLN CRB1 CSGALNACT2 DCAKD DUSP3 EED EGFR
EIF4EBP1 EIF5A ERBIN FMR1 FOLH1 GABRA4 GM2A GP9 GUCY1A2 HHEX ITGB5 JMJD6 LSR MYL9 NALF2 PLEKHH3 PLS1 SESN1 SMC4 TP53BP1 USP14
